Organism: Homo sapiens
Source: Harmonizome dataset CM4AI KOLF21J CRISPRi Gene Perturbation Atlas
Set type: gene perturbation
Association: gene-gene perturbation associations by differential expression of gene A following perturbation of gene B
Measurement: gene expression by RNA-seq

Increased expression (221):
NTRK1 PKP1 TMEM151A GRXCR2 TM4SF20 TNFSF15 WT1 FOXR1 KCNJ4 PAX7 BMP8B DCAF4L1 TEX13B FAM90A26 ENPP3 MYBPHL FGF21 NR1H4 NPAP1 OR52H1 PRR23C CYP2E1 HCRTR1 XCL2 SLC30A2
TNFSF10 LGI1 SHE NAA11 PTK6 PRDM12 CPLX4 GRP LDHC KCNU1 STAP1 SOWAHB ACVRL1 ARSF TNFAIP2 BRINP3 FAM221B HAS1 ADAMTSL2 MS4A15 KCNE4 CRX CRIP1 TLDC2 SPMIP11
LBHD2 ALPG H1-6 EIF2S3B SPATS1 GBP6 GBP1 ZNF726 FMOD SLC2A5 DEPP1 VEGFD CIMAP2 OR56B2 ERLN STRIT1 NOTCH2NLB CTXND1 SPAAR CFAP276 PCARE RTL5 MUSTN1 LPIN3 TMEM190
AGT CCR6 AMBP TNFRSF14 IRF5 PRB4 LIPJ ATP13A4 PLCXD3 DPF3 MSX2 OR2A12 SPATA25 LEKR1 CLEC6A RNF183 SAMD15 SASH3 ATP2B3 C1QTNF9 C1QL2 TPTE GPR6 PCDHGB2 AUTS2
DCLK2 PRM1 HOXD3 FAM177B NIPAL4 CAGE1 DRD3 P2RY11 GCOM1 CTAGE9 CTAGE1 KRT3 MR1 MRLN CT55 RNF112 AMIGO1 SYNE3 CXCR6 ODF1 CCDC184 SCARF1 GBX1 LRRN4 SMPD3
SYT5 GCNT3 FOXS1 MZB1 SLC36A3 ITGAM GPRC6A PCDHAC2 SERPINB3 MTUS2 ITGB3 RASL11B VAV1 CNR2 GPR62 LY6G6D INSL6 SERPINB2 ITGAL VAX2 POPDC2 PXT1 LKAAEAR1 VPREB3 FGF17
GCM2 PPY PSMA8 AMDHD1 IRX4 ADAM20 AZU1 RAB7B NEUROD2 ANPEP IL17D AOC1 VTCN1 WNK4 CMTM5 PLA2G4D NBPF8 CPZ FXYD2 ZNF534 ALOX5AP CARD6 ERMN FADS6 EPX
ITGAE MAP10 FOXI3 MAT1A BEST2 MAP1LC3B2 NFYC RHBDD2 RPS9 DNPH1 ACO2 CACNA1E FOSL1 ABCD4 FLYWCH1 BORCS7 ORMDL2 ZBBX GATAD1 TLCD5 ACSL5 AQP4 DDX43 CIRBP HAUS5
GAL CNTN5 NTRK3 ATF1 IRS2 LIG1 TBC1D22B QDPR MIMS2 SMIM24 TRABD STK17B PDXK TRIM36 IDH3G LYPLA2 GOSR2 DOP1B TTC1 BRD9 HMOX2

Decreased expression (139):
HES2, COMMD3, KIF1C-AS1, LATS1, GNAT3, ZNF180, MYOM1, OAZ3, SMIM41, AKNAD1, DOC2A, ZNF804B, SLC37A2, NTNG2, MYL3, DBN1, KLLN, OAS3, PSORS1C2, ABCA10, NTSR1, SLC25A1, CFAP70, OPRL1, KASH5,
SLC25A35, CBLIF, NICN1, CFAP100, OR52N2, RAD9B, UBXN10, LBP, NOD2, TEKT3, PEBP4, ZNF699, FNDC7, FREM3, SLC5A4, SMIM18, PLK3, PCNX4, DHRS12, DLG1, AKR1C3, ZDHHC1, GRPR, UNC13B, SCAPER,
KCNJ11, LAG3, CDK3, VDAC1, UTRN, TCEAL4, MAN2B1, TMEM44, ANTXR2, DCLRE1A, USH1C, NUSAP1, PTK2, GPHRB, KIFBP, ZNF91, LGALSL, UBE2D2, MRPS31, MAK, DHX9, TDRD1, SFI1, PREB, ROBO3,
DUSP19, CLDN1, GVQW3, MINDY4, ULK2, CCDC93, PRPF19, CASD1, ABCB9, OSCP1, SATL1, IMMP2L, RAPGEF3, ARF1, TRIM72, TXNDC12, REXO4, SPATA6, SLC29A1, SPG11, XYLB, EVI5, CHRM5, TEN1, CLDN20,
GPC3, ZNF677, IL17RE, KIFC2, CNDP1, NIPSNAP3B, CCDC85A, PLPBP, CCNE2, REC114, ZNF225, NGFR, SLC15A5, H4C13, DLEC1, ACBD6, PDIA4, H4C6, MAMSTR, FAM241A, PPM1N, FMNL1, NAPA, RCOR3, NAA20,
TTC31, THSD4, TIMM44, VANGL2, TMEM234, PRDM10, ZNF763, WNT5B, BEX5, TRMT2A, SGPL1, TMEM201, KCNH7, ZNF433

Gene list: CHRNA4
cholinergic receptor, nicotinic, alpha 4 (neuronal). This gene encodes a nicotinic acetylcholine receptor, which belongs to a superfamily of ligand-gated ion channels that play a role in fast signal transmission at synapses. These pentameric receptors can bind acetylcholine, which causes an extensive change in conformation that leads to the opening of an ion-conducting channel across the plasma membrane. This protein is an integral membrane receptor subunit that can interact with either nAChR beta-2 or nAChR beta-4 to form a functional receptor. Mutations in this gene cause nocturnal frontal lobe epilepsy type 1. Polymorphisms in this gene that provide protection against nicotine addiction have been described. Alternative splicing results in multiple transcript variants. [provided by RefSeq, Feb 2012] (NCBI Entrez Gene Database, 1137)
